Gene list: Ropivacaine (hydrochloride monohydrate)_NCI-H2122
Species: Homo sapiens
Database: Harmonizome dataset Tahoe Therapeutics Tahoe 100M Perturbation Atlas
Description: Ropivacaine (hydrochloride monohydrate) perturbation in NCI-H2122 cell line (Tahoe Therapeutics)
Set type: drug perturbation
Association: gene-drug perturbation associations by differential expression of gene following drug perturbation
Measurement: gene expression by RNA-seq

Increased expression (100):
PITPNC1, GAPDH, RERE, ASPH, UBC, EXT1, IMMP2L, PDE4D, VIM, MT2A, PDE10A, NFAT5, PARD3, AKAP13, FZR1, MYOF, KANSL1, VMP1, HSP90AA1, AKAP12, HSP90AB1, DSCAM, UBR5, VCL, PRKCA,
TANC2, FN1, PTPN12, HOOK2, TCF12, ENO1, PTK2, GNB1, HNRNPC, AHNAK, SP100, MYO1E, SLC2A3, PSD3, RYK, JUN, CANX, EXOC6B, APP, LRBA, NCKAP1, ELOF1, ACTN4, IGF1R, KCNMA1,
CCNY, BASP1, AOPEP, PHIP, TAS2R14, IQGAP1, NAV1, DOCK5, YTHDC1, H3-3B, REV3L, PARP14, DNAJC5, PTGES3, RUNX1, NF1, EXOC4, MACC1, SLC38A2, NCOA3, SPAG9, PPFIA1, ZNF106, CDKAL1, MYH9,
VTI1A, SLC7A11, GPHN, PPP1R12A, PTPN14, RAB7A, CCNI, RB1, AHR, EHBP1, ARHGAP26, BCAR3, LPP, EIF4B, RNF213, MICU1, ATXN1, HIP1, MYO5B, SND1, RPLP1, PALM2AKAP2, APLP2, PARP4, MPRIP

Decreased expression (100):
SEMA3C, LAMB3, GRB10, TMEM165, ATOSA, CPEB4, KRT17, IGF2, BACE2, DTNA, SRGAP1, LGALS3, JUP, KATNBL1, KLHL24, ASAP1, NDRG1, NEMF, ASH1L, MGAT5, IL1RN, THSD4, DDX60, CYP1B1, DENND2C,
ISG20, RAB11FIP1, SLC7A2, ITGA5, RIGI, GULP1, KRT19, S100A11, OGDH, ABL2, CD2AP, PKM, FTH1, GLCCI1, ITPRID2, CEACAM5, LSAMP, USP53, MYO9A, TAX1BP1, UBE2H, ATP2C2, MBD5, TXNIP, CHD1,
MUC16, RASAL2, SETD5, NUFIP2, MXD1, RPL35A, RB1CC1, QKI, SRI, RPL37A, SIPA1L3, C6orf132, PARD6B, PRKCSH, IFIT2, MINDY2, POTEF, SAMD4A, MAP2K1, GIGYF2, TPD52, JMJD1C, HP1BP3, EGLN3, SLK,
UBE2R2, ERO1A, NAP1L4, PKN2, GPCPD1, TENT5A, PMAIP1, GCC2, SVIL, P4HA1, SAMD4B, MANBA, RPL11, DSG2, LCORL, TNFAIP8, PTEN, CLIC4, SENP6, F3, USP34, TIMP2, MAML3, UBE2G1, HLA-A
